Set: Omeprazole (sodium)_NCI-H2122
Species: Homo sapiens
Database: Harmonizome dataset Tahoe Therapeutics Tahoe 100M Perturbation Atlas
Description: Omeprazole (sodium) perturbation in NCI-H2122 cell line (Tahoe Therapeutics)
Set type: drug perturbation
Association: gene-drug perturbation associations by differential expression of gene following drug perturbation
Measurement: gene expression by RNA-seq

Increased expression (100):
- COL5A2 (collagen type V alpha 2 chain)
- EFNA5 (ephrin A5)
- PSD3 (pleckstrin and Sec7 domain containing 3)
- SERPINE2 (serpin family E member 2)
- FRMD4A (FERM domain containing 4A)
- IFI16 (interferon gamma inducible protein 16)
- RLF (RLF zinc finger)
- ARHGAP21 (Rho GTPase activating protein 21)
- UBC (ubiquitin C)
- CDH11 (cadherin 11)
- FHIP1A (FHF complex subunit HOOK interacting protein 1A)
- SPOCK1 (SPARC (osteonectin), cwcv and kazal like domains proteoglycan 1)
- SLTM (SAFB like transcription modulator)
- SPTBN1 (spectrin beta, non-erythrocytic 1)
- ERC2 (ELKS/RAB6-interacting/CAST family member 2)
- UBR4 (ubiquitin protein ligase E3 component n-recognin 4)
- ELL2 (elongation factor for RNA polymerase II 2)
- HNRNPH1 (heterogeneous nuclear ribonucleoprotein H1)
- TENM3 (teneurin transmembrane protein 3)
- ESYT2 (extended synaptotagmin 2)
- QKI (QKI, KH domain containing RNA binding)
- P3H2 (prolyl 3-hydroxylase 2)
- NFIA (nuclear factor I A)
- PNPLA8 (patatin like domain 8, phospholipase A2)
- NALF1 (NALCN channel auxiliary factor 1)
- KDM2A (lysine demethylase 2A)
- BASP1 (brain abundant membrane attached signal protein 1)
- B2M (beta-2-microglobulin)
- PNISR (PNN interacting serine and arginine rich protein)
- YWHAE (tyrosine 3-monooxygenase/tryptophan 5-monooxygenase activation protein epsilon)
- DST (dystonin)
- PTP4A2 (protein tyrosine phosphatase 4A2)
- RPS3 (ribosomal protein S3)
- MATR3 (matrin 3)
- THOC2 (THO complex subunit 2)
- HDLBP (high density lipoprotein binding protein)
- SEPTIN7 (septin 7)
- TRIO (trio Rho guanine nucleotide exchange factor)
- CELF1 (CUGBP Elav-like family member 1)
- KMT2A (lysine methyltransferase 2A)
- NAMPT (nicotinamide phosphoribosyltransferase)
- SRRM1 (serine and arginine repetitive matrix 1)
- PDPK1 (3-phosphoinositide dependent protein kinase 1)
- PCCA (propionyl-CoA carboxylase subunit alpha)
- ITGA6 (integrin subunit alpha 6)
- RAD21 (RAD21 cohesin complex component)
- DNAJC5 (DnaJ heat shock protein family (Hsp40) member C5)
- ARPC2 (actin related protein 2/3 complex subunit 2)
- LMBR1 (limb development membrane protein 1)
- RBM25 (RNA binding motif protein 25)
- TEAD1 (TEA domain transcription factor 1)
- CRIM1 (cysteine rich transmembrane BMP regulator 1)
- EIF1 (eukaryotic translation initiation factor 1)
- CTNNB1 (catenin beta 1)
- AKAP12 (A-kinase anchoring protein 12)
- TNRC6A (trinucleotide repeat containing adaptor 6A)
- FAF1 (Fas associated factor 1)
- CASK (calcium/calmodulin dependent serine protein kinase)
- JAK1 (Janus kinase 1)
- AUTS2 (activator of transcription and developmental regulator AUTS2)
- HNRNPC (heterogeneous nuclear ribonucleoprotein C)
- MACROD2 (mono-ADP ribosylhydrolase 2)
- PTMA (prothymosin alpha)
- ROCK1 (Rho associated coiled-coil containing protein kinase 1)
- FAM13A (family with sequence similarity 13 member A)
- AP2B1 (adaptor related protein complex 2 subunit beta 1)
- NPAS2 (neuronal PAS domain protein 2)
- ATP1B1 (ATPase Na+/K+ transporting subunit beta 1)
- RAB1A (RAB1A, member RAS oncogene family)
- MAPK8 (mitogen-activated protein kinase 8)
- ZSWIM6 (zinc finger SWIM-type containing 6)
- RPS21 (ribosomal protein S21)
- NCKAP1 (NCK associated protein 1)
- LUC7L3 (LUC7 like 3 pre-mRNA splicing factor)
- BHLHE40 (basic helix-loop-helix family member e40)
- TPR (translocated promoter region, nuclear basket protein)
- SDK1 (sidekick cell adhesion molecule 1)
- MARK3 (microtubule affinity regulating kinase 3)
- GPHN (gephyrin)
- ANKRD17 (ankyrin repeat domain 17)
- MLLT10 (MLLT10 histone lysine methyltransferase DOT1L cofactor)
- STAT1 (signal transducer and activator of transcription 1)
- ATP1B3 (ATPase Na+/K+ transporting subunit beta 3)
- PGK1 (phosphoglycerate kinase 1)
- CHD1 (chromodomain helicase DNA binding protein 1)
- PPFIBP1 (PPFIB scaffold protein 1)
- UBR5 (ubiquitin protein ligase E3 component n-recognin 5)
- MT2A (metallothionein 2A)
- HYCC1 (hyccin PI4KA lipid kinase complex subunit 1)
- SEC24D (SEC24 homolog D, COPII component)
- PCBP2 (poly(rC) binding protein 2)
- KIDINS220 (kinase D interacting substrate 220)
- HSPD1 (heat shock protein family D (Hsp60) member 1)
- WDR45B (WD repeat domain 45B)
- TPD52 (tumor protein D52)
- HSP90AB1 (heat shock protein 90 alpha family class B member 1)
- CD109 (CD109 molecule)
- PPP2R2A (protein phosphatase 2 regulatory subunit Balpha)
- GARS1 (glycyl-tRNA synthetase 1)
- FLNB (filamin B)

Decreased expression (100):
LMO7, ITGA2, MYO1E, SAMD4A, BACE2, ATP2C2, EXT1, GRB10, TPT1, CEMIP, FTL, ANXA2, LAMB3, RUNX1, KRT17, SVIL, GPRC5A, CMIP, SEMA3C, PLAUR, UBE2H, ATOSA, ZFAND3, MUC16, PITPNC1,
LIMCH1, IGF1R, RBM47, LAMC2, HSP90B1, MDM2, S100A9, PATJ, KLF5, ERO1A, BZW1, GAPDH, CEACAM5, MGAT5, ERRFI1, NHSL1, ANTXR2, RAB11FIP1, SMOC1, BTG1, WASL, CD55, BAIAP2L1, AGAP1, BMAL2,
MYO6, AHNAK, ASPH, EPB41L5, DSPP, PLEKHA1, STEAP4, CATSPERB, PAFAH1B1, MEF2A, SNX9, IFIT3, LDHA, SH3KBP1, ABHD17C, MYO5B, CAPN2, INPP4B, CEACAM6, RESF1, MAST4, NR3C1, MCL1, VIM, IGFBP3,
JUP, PDS5B, KDM7A, AKAP9, AKAP13, FOXO1, YWHAZ, OCLN, SYNE2, UBAP1, FBXO34, TPM4, ANXA1, MRPS6, ATP11B, GULP1, ASH1L, TNFRSF10B, BRIP1, AFDN, SLC7A2, SDCBP2, CPEB4, MACF1, TC2N
